Organism: Homo sapiens
Source: Harmonizome dataset NIBR DRUG-seq U2OS MoA Box Gene Expression Profiles
Set type: drug perturbation
Association: gene-drug perturbation associations by differential expression of gene following drug perturbation
Measurement: gene expression by RNA-seq

Increased expression (569):
CDPF1, S100A2, MT2A, GPX1, S100A6, TGM2, TREM2, FDXR, LCE1C, HRNR, RPL19, NDUFAF8, NME1, S100A10, PMEPA1, TP53I3, RPL37, RPS18, RPS19, LCN15, CCN2, CD63, SDC4, MT1E, NNMT,
YBX3, BAX, GLRX, MIMS2, SERPINE1, CST3, CSNK2B, GSTO1, RPL3, FHL2, MRPL13, RPL4, RPL13A, KRTAP2-3, MYL12B, RPS27L, RPL15, LCE1B, S100A11, CCND2, KRT18, TPT1, RPL31, OCIAD2, ANXA2,
GDF15, ESM1, NUPR1, CRYAB, RPS4X, SSR3, SUGCT, FAU, IL18, GALE, RPL7A, TXNRD2, RPS7, SHC1, NOP53, TIMP1, PRR9, NTPCR, PHLDA3, VGF, RPL23, RPSA, KRT34, MYEOV, RPS3A,
CTSB, BLVRB, RPS8, NECTIN4, KRT17, RPS24, TPST1, RPS2, EEF1A1, PDLIM4, ITM2C, CYFIP2, SYTL1, CD59, PHPT1, PFDN2, ZNF593, AVPI1, TENM4, ISCU, UPP1, SCAF1, MRPL36, CMBL, RACK1,
BCL2L1, RPL35, PARD6G, NINJ1, FRMD6, CIAO2B, GPC1, BCL2A1, ATF4, PSMB4, RPL28, SESN2, RPL10A, EI24, C19orf33, EEF1B2, GRHL3, TMEM134, NACA, SSR4, INSL4, PADI4, ATP5IF1, AREG, RPL9,
LGALS7B, IFI27L2, PLK3, PHC2, RNF114, EVA1A, RPL11, PAGE2, RPS6, ETV4, RPL22, EPHA2, RPL5, CCL3, CCL4, NEFL, RSL24D1, SLC48A1, GAPDH, KIFC3, SPNS1, FTH1, SDC1, LPXN, TNFRSF10B,
MT1H, RPS25, RHOC, BLCAP, PAGE2B, TSTD1, RNF181, BOLA2B, GADD45A, CAV1, EEF1D, MDM2, TRIP6, DCLK1, TRIB3, LAMTOR2, RPL26, TXNDC17, RPL38, C11orf24, KRT15, CD82, MFAP5, EIF3K, FUCA1,
CD44, RPL22L1, MLF2, NDUFS5, CYSTM1, COX6A1, RPL12, TRIAP1, BTG2, CYP4F3, RPL36, ITGA3, YBX1, RPL29, IL1A, EXT1, DRAM1, FAAP20, LRP10, LAMA1, CCDC51, KANK3, SYTL3, ALOX5, CST7,
CTPS1, KRT81, XAGE1A, IGFBP7, SNRPD2, TMBIM1, PFDN5, RPL27A, RAB1A, ZSCAN4, RGS16, CYGB, YWHAB, CCND1, RPS5, PIDD1, TNFAIP1, SCG5, RPS27, APRT, SERTAD1, CES2, SH3BGRL3, RPL7, PPFIBP1,
TRIML2, TMSB10, EBI3, ANXA4, NLRP3, SEC14L2, RPLP2, TM7SF3, MXRA7, REXO2, HERPUD1, FAHD2A, LCE1E, RAD51C, SH2D5, CATSPER1, PXDN, RPL36AL, DPYSL4, BBC3, PPP3CA, MAP2K3, RPS10, ITGB5, SLC52A1,
ATP6V0E1, FAM162A, ATP5F1E, INKA2, ABL2, SERPINA1, DNMBP, AMIGO2, RPS13, LTAP1, ITGA2, MYH16, RHOF, PCNP, DMAC1, RPS15A, SAT2, BDNF, FOXD1, SERF2, PROCR, FBXO22, CNPY2, CYP4F2, DRAXIN,
COL4A2, ELOB, NOP10, SMAGP, BTN3A3, CEBPB, NPDC1, MCFD2, AEN, LAMTOR4, ARPC2, OST4, TMBIM6, MT1X, MCL1, NAV3, EIF3L, UBC, EIF1, EIF3F, EIF4EBP1, KISS1, NADSYN1, FASN, BLOC1S1,
LIMA1, RPS20, AMZ2, MUC2, NDUFS4, RPS9, ZNF219, MRPS17, LRRC37B, NBEAL1, PNPO, CDIP1, PPIB, TP53INP1, NDN, TRNP1, HSPA9, HLA-B, NDUFS6, TSLIG3C, EBNA1BP2, SACK1H, TNFRSF14, DCBLD2, RPL34,
RPL27, MAGEA4, ATP5ME, TMEM147, RXYLT1, RNF103-CHMP3, POLR2G, EPHA4, SCAMP3, MICALL1, STARD10, RPL36A-HNRNPH2, SAMM50, APOBEC3C, RPL35A, ANOS1, PSMA7, SP140, EPS8L2, NME2, EIF3H, OXLD1, TAF10, MYCT1, HRAS,
ETV5, SLAMF9, PPY, RPL6, RTRAF, SEMA3B, CASP4, NDUFB6, TBC1D10C, INPP5D, HMOX2, SEC61B, AKR1A1, SPHK1, PELO, UQCR11, HS1BP3, EIF3M, TAF13, PSME2, LDHB, LHX5, RRM2B, TRAF4, TUBB6,
LGALS3, KCNH8, LYPLA2, SULF2, MAD1L1, GLTP, SUSD6, PLXNB2, BAK1, PLLP, CSTA, TSPAN11, CSRP1, S100A9, ANAPC16, GRHPR, NT5DC4, BEX2, PI4K2A, LSM10, HDDC3, POLD4, RBM38, ZBED11, SMIM20,
EFNB1, BLOC1S2, CORO1C, DUSP12, CSTB, SLC38A1, SDK1, ETHE1, MUC12, PRDX5, TRMT112, ZNF622, MPLKIP, GRINA, FOSL1, NHSL2, MAST4, ELMO1, CORO2B, UBL5, MRPL32, WIPI1, RPS26, AK5, VAMP8,
FAT3, DDIT3, MAFF, M6PR, MXD4, SQSTM1, RPL37A, MKX, SFT2D1, IGFBP4, ATP5PD, TNFAIP8, AGTRAP, RFNG, DGKA, PODXL, EML2, ANKRD1, EXOSC4, RPS27A, SUB1, FRMD8, CYSRT1, GTF3A, CACNA2D4,
TAX1BP3, COX4I1, RPL17-C18orf32, DCUN1D3, ATP5PO, MAPKAPK3, NMRK1, NME1-NME2, PSMA5, RPL18A, ARHGAP30, TMEM258, MGAT5, SLC20A1, ROMO1, SPANXA1, DUSP11, MRNIP, DCTN5, RASGRF1, MRPL21, PCNX4, MMP3, MPRIP, NSG1,
FBXO32, SLC2A1, PPP1R15A, TRAPPC6A, HSD17B1, LETM2, BEST1, PSMB3, PEX39, ASB1, UFD1, ARHGAP22, NRG1, UFM1, LAMTOR1, RAC2, KCNG1, GREB1, FLYWCH1, SURF1, CCL3L1, ABHD14A-ACY1, COX7C, UBASH3B, NEDD4L,
TMEM14C, PSTPIP2, LRRFIP1, CSF2, NDUFB8, FDX2, NQO1, COL13A1, TGFA, AIMP2, GTF2B, FGF5, TRIM49B, DDOST, HEBP2, ZMAT3, CTTN, XPC, CYTL1, PLEKHF1, PSMA2, SEC11C, PCNA, OSTC, EPAS1,
TNS4, GOLT1A, COX5A, ARIH2, OSBP2, SPRY2, REEP2, LYSMD2, TRIM43, ETFA, NAXE, UBE2D3, UXT, VAMP5, ATP5MG, RPS23, KIAA0040, PGF, EGFLAM, B3GALT6, DDX5, CCDC50, MAP1LC3B, RFTN1, PTPRE,
GTF3C6, ERCC1, MRPL15, NDUFB9, GABARAPL2, INHBA, DUSP3, C1orf50, ORAI3, SPATS2L, DUSP14, HPCAL1, BTG1, PRKAB1, CLMB, RBCK1, INPP1, CHCHD1, GLS2

Decreased expression (626):
CENPM, TK1, DHRS2, RRM2, TUBB, BIRC5, MYBL2, MCM3, STMN1, DTYMK, CDCA3, CENPF, TUBB4B, E2F1, MCM7, MCM5, TACC3, GINS2, CDC20, UBE2C, KIF22, MELK, TUBA1B, TROAP, KIF2C,
TPX2, TUBA3C, KIF20A, NCAPH2, BCL2L12, PIF1, VPS72, PAFAH1B3, SIVA1, HDGF, MXD3, PCLAF, APOBEC3B, MARCKSL1, AURKB, PKMYT1, FEN1, MKI67, EDN2, PPM1G, HSPB1, PLK1, SUV39H1, CDCA8, JPT1,
TOP2A, CDCA5, CNN1, KIFC1, ENO1, EEF1A2, FOXM1, CENPA, AURKA, TFDP1, PRC1, HNRNPD, HJURP, HIRIP3, PSRC1, CENPX, POLE, C1orf198, TEDC2, PRDX1, PIMREG, ARHGEF39, LOC112694756, TRIM28, TMSB4X,
TCF19, XRCC6, SPAG5, NCAPD2, HSPA1A, TMEM109, KIF4A, PHF19, DNMT1, CDC6, DNAJC9, CCNB2, PMF1-BGLAP, CXCL14, CRABP2, KIF18B, TUBB2B, FANCA, CBX2, MCM6, FANCD2, TMEM37, POLA2, PRR11, CSE1L,
PDZD2, SLC12A7, TPM1, SAE1, CARHSP1, POTEF, SLC25A10, NES, IDH2, TMEM160, CDKN3, SNRPB, ZWINT, CDT1, SUN2, PLCXD1, PRPF19, CALM2, CDC25C, USP5, CCT7, THY1, IMPA2, POLD1, CCNB1,
SKA1, HSD17B4, WNT11, POLR2E, COX8A, CCDC167, ACTG1, ASF1B, HNRNPAB, MTHFD1, PTMA, FXYD6-FXYD2, WNT6, CCNE1, PDLIM1, AP1M2, MCM4, RNASEH2A, CKAP5, SERPINH1, FKBP4, DPYSL3, C1QTNF2, DLGAP5, PAQR4,
LMNB2, ROGDI, LMNB1, TRAIP, NONO, CNPY4, CBX5, MINDY4, FZD2, CCNF, SAFB, FUS, EIF3B, ANAPC11, HNRNPA2B1, PHGDH, CLU, VKORC1, RFC2, TMEM106C, LAS1L, SPATA33, HMGB2, CENPH, HAPLN1,
LONP1, CDKN2C, GTF3C5, CBX1, SLC25A15, SNRPA, COMMD4, BMP4, FOXO6, PARP2, NDUFA9, CDCA2, SH3D19, CKB, NRM, SNRNP70, CLSPN, KCNJ3, RECQL4, CALM3, SLC25A1, BUB1B, NAA38, PLEKHJ1, SCD,
NUP62, YWHAH, HAUS8, RANGAP1, NREP, MAD2L2, NASP, CDC45, STIP1, ANLN, XPO1, ARL2, ESPL1, MAB21L4, CENPO, HDLBP, MRPS34, KIF23, MYL6, GSTM4, CHD4, PPP2R1A, JADE1, KPNB1, CDC25B,
ANP32E, NCAPH, CLSTN1, TRIP13, CHTF18, NAP1L4, UBTF, CNPY3, TTF2, PACSIN3, SHCBP1, FAM110A, TNNT1, SMG9, MFAP2, KPNA2, CKS1B, MAGED1, KLHDC3, DNAJC5, SF3B3, KIF11, ABHD12, NCAPD3, FANCE,
SF3B4, HDGFL2, ID1, NPPC, CHAF1A, ILF2, KNSTRN, GTSE1, RPN1, PPP1CA, SNRNP25, AKR1B1, RAD54L, AP2M1, NSD2, MAF1, ENO2, LDHA, UACA, C1QL1, RANBP1, SAMD11, NPLOC4, HDAC5, TAGLN,
ORC6, LRRC20, GRK6, STEAP3, POC1A, POLD2, LSM4, WDR18, TAGLN2, WDR62, LIMS2, ILF3, NUDT1, APBB1, MTFR2, FN3KRP, EDARADD, SLC29A1, PMM1, WDR76, CS, PSMC3, LAMA5, ASXL1, REEP4,
BRCA1, ZNF467, BIRC7, DEPDC1, PGK1, ASMTL, ACOT7, SCARA3, TBCD, BIN1, CAVIN1, POLR1B, FANCG, DAG1, TAF6, SMARCB1, POLR2J, RNF5, HAUS7, CSDC2, EIF5AL1, CCNI, BCAR1, TLN1, SLC29A2,
RHNO1, FANCI, POLR3K, RTN3, KDM1A, TUBG1, RNF26, ARL6IP1, MEA1, FOXS1, TEDC1, KRT75, LMF2, KRT80, AMPH, SNRNP200, BAZ1B, EHD2, SSRP1, PCBP1, PRIM1, PGRMC1, HR, PDXK, NME4,
DOT1L, ADD1, POLR1A, TECR, UBB, PFDN1, ANP32B, SERPINB6, PCOLCE, KHK, DIRAS1, TPI1, PNKP, ALDH3B1, DCXR, HAGHL, PTMS, CKAP2L, LUC7L, POLR2L, PBK, CCHCR1, CDCA4, IFT122, ANXA6,
CTXN1, FBLN1, TNNT2, STARD8, SEPHS1, MTFP1, AP2S1, RNASEH2C, MED16, OLFML3, NUP188, ARL4C, PPP4C, MKS1, MPST, HMX2, SPTAN1, RRM1, SHMT1, PRPF8, ZDHHC12, INCENP, SRSF2, SF3B2, ESCO2,
NELFB, KANK2, UBL4A, DSN1, MOV10, MAZ, SMC4, DDX11, TRMU, COL1A1, ACOD1, TMPO, LMBR1, DEF8, CPSF1, LRR1, GADD45B, DDAH2, PTBP1, NOP56, CD151, MXRA8, PAXX, ABLIM1, LRIG1,
PLOD1, SSC4D, MICAL3, METRN, PLEKHO1, MYH9, PLCE1, CLIC3, HNRNPUL1, NMU, GNPDA1, TANK, SUPT16H, THOC6, SMC1A, JUND, HACD3, SPC24, TOMM40, NFIB, TTLL12, SKA2, NCAM1, SAPCD2, PTTG1,
ANAPC5, NTHL1, TSR2, CDKN2D, COL16A1, KHSRP, TUBA1A, ASIC1, DNAJC1, LSM14B, MEPCE, RUSC1, CHD6, KCNH2, RBBP4, HSPBP1, VDAC2, MANEAL, MRGBP, FSD1, YWHAE, KEAP1, TIMELESS, FAM20C, CYB5B,
RARRES2, SLC26A6, CD81, ZNF511, FADS2, NTMT1, PXMP2, ZCCHC17, CDK1, DNAJC8, HNRNPA1, CACFD1, EMP2, HACL2, HNRNPA0, SRRT, SKA3, CENPN, SDR39U1, BRI3BP, CKLF, YWHAQ, SMIM29, POP7, PCBP2,
CNOT9, DCTPP1, PDK2, HNRNPDL, MAGED4B, ANKRD54, ANKRD52, EME1, SVIP, AP2A1, BAG6, TRMT2A, HAPLN3, DCTN3, SUMO2, UBAP2, ANAPC15, EPB41L3, FLOT1, TARBP2, COTL1, RABL6, NDUFB10, NUMA1, ARPIN-AP3S2,
SMARCC2, MN1, HUWE1, GNB1L, MPP2, SREBF1, RASA4B, KCNMB4, GNL1, SYNGR1, TNS3, PSMF1, DVL2, ALYREF, MED24, GPR162, EXOSC6, RHOA, GALK1, BRAT1, SLBP, ANXA11, THRA, RNF138, CPNE1,
SMAD6, TUBB4A, PLP2, HIGD2A, RFC5, HSPA1B, ELAVL1, SMARCA4, NUDC, DAXX, CASKIN2, PTK7, CENPB, DHCR7, PRELID1, RASSF7, AGPAT2, UNC13D, CXXC5, BCKDK, EMD, PTPRA, ACD, PLEKHG3, PPIH,
DGCR8, SLC22A17, GET4, LRRN1, RNPS1, THOP1, LOXL4, C1orf159, PRMT2IP, CHD3, UBE2S, PALM3, MUC1, MAP7D1, CTSH, EFNA3, TCTN2, TSPAN4, NFATC2IP, NOX4, HMGB3, SPC25, ITGAE, TTI1, NCAPG2,
CLDN4, WFS1, WEE1, LSMEM2, GPS2, PTOV1, CTNND1, ZW10, TMSB15B, MRPS11, HCFC1, P3H1, BCL2L11, ACBD7, NECAB3, ATP5MC1, SAC3D1, HNRNPU, ZWILCH, C6orf15, APEX2, CCDC102A, SDC2, FAM111A, GTPBP2,
EZH2

Gene set: BE-04-AN21_10uM
Dose=10uM, Mdm2 p53-binding protein inhibitor targeting MDM2 (Novartis)
